# Genes Up-Regulated In CAG Length-Dependent Genes In 2 Mon Mouse Liver PMID26900923

Organism: Homo sapiens
Source: Enrichr library HDSigDB Human 2021
Set type: gene signatures collected for Huntington's disease research
Resource: https://www.hdinhd.org/

Genes (68):
PIK3R3 SLC25A22 BHLHA15 ALAS2 FAM25A PITX3 RTF2 ATG13 SRPRB FITM1 ENTPD7 C4BPA RRP12 SRP19 GRHL1 GPC1 PDE12 SAR1A FTSJ3 STX5 TYSND1 UBE2O TMEM167A EIF1AY SULT1E1
IER3IP1 CSAD POMP NUP93 ST3GAL3 G6PC1 LHPP DNTT FGF21 FAM25G BSCL2 THEMIS SYVN1 SNCA TIPE1 AEN SEMA5B SEC23B AQP4 SEC22B NOL12 NOA1 QRSL1 PRRC1 RINT1
LRRC41 GALNT11 EIF2B4 RRAGA BYSL TXNDC12 THOC5 DNAJC11 EIF1AX FEN1 ZNF25 SRP68 TMEM39A FAM25C TRAPPC2 ZAP70 UBXN4 KTI12

Study: PMID:26900923
